Organism: Homo sapiens
Source: Enrichr library LINCS L1000 Chem Pert
Set type: genes differentially expressed after treatment with a drug or compound
Resource: https://clue.io/

Up-regulated or higher (15):
- GUSBP3 (GUSB pseudogene 3)
- MGP (matrix Gla protein)
- STK39 (serine/threonine kinase 39)
- TIMP3 (TIMP metallopeptidase inhibitor 3)
- ALB (albumin)
- TMT1A (thiol methyltransferase 1A)
- SERPINF1 (serpin family F member 1)
- ASPN (asporin)
- ARID5B (AT-rich interaction domain 5B)
- TF (transferrin)
- VAV3 (vav guanine nucleotide exchange factor 3)
- CDKN1B (cyclin dependent kinase inhibitor 1B)
- ANK3 (ankyrin 3)
- TNFSF10 (TNF superfamily member 10)
- TRIM2 (tripartite motif containing 2)

Down-regulated or lower (13):
AQP3 CA12 CAV1 CD24 EFNB2 FOSL1 GNG11 MALL MAN2B1 NDRG1 PHLDA2 PTN SFN

Set: LJP005 BT20 3H-buparlisib-0.12
